# Lapatinib ditosylate_H4

Organism: Homo sapiens
Source: Harmonizome dataset Tahoe Therapeutics Tahoe 100M Perturbation Atlas
Set type: drug perturbation
Association: gene-drug perturbation associations by differential expression of gene following drug perturbation
Measurement: gene expression by RNA-seq

Lapatinib ditosylate perturbation in H4 cell line (Tahoe Therapeutics)

Increased expression (100):
COL6A3, ZC3HAV1, FAM13A, IGFBP3, TGFBI, P4HB, NDRG1, GBE1, PLOD2, GAPDH, ERO1A, SLC2A3, NAV2, SERPINE1, SLC6A6, FAM219A, BACE2, MKI67, AGPAT5, TOP2A, HYCC1, CENPF, HIVEP2, SQSTM1, FHIP1A,
P4HA1, SMAD3, CDK19, FNIP1, ANLN, HLA-B, FTH1, IFIT2, IFIT3, PABPC1, IGF2BP3, EYA1, B2M, ASPM, ABL2, RAB7A, RUNX1, KYNU, TENT5A, EGR1, FOSL1, VEGFA, LRRTM4, GANAB, HELZ,
CTSB, YEATS2, NLGN1, DDIT4, ARRDC3, COL5A1, POLR2A, NEDD4, PMM2, NIPBL, NUCKS1, RELCH, ESYT2, GLCCI1, C1S, BNIP3, PEG10, PDK3, SLC2A1, JARID2, PCBP2, ARHGAP32, SMC4, MCL1, CD109,
ADM, OR51B5, CD55, PHLDA1, SUCO, AKAP12, CEMIP, PFKFB4, BNIP3L, TXNRD1, HNRNPA1, NBAS, DPYSL2, KIAA1217, PHC3, SFXN1, POM121C, HERC3, AHCYL1, FUBP1, PDXDC1, SMG1, AKAP9, CORO1C, NUP58

Decreased expression (100):
HSPA5, NALF1, AHNAK, FN1, GARS1, HSP90B1, CANX, HSP90AB1, DST, KCNMA1, VIM, GFPT1, CXCL8, PTMA, TPM4, ASPH, PDE4D, LMAN1, FTL, PDLIM5, VCL, IQCJ-SCHIP1, CALD1, SEMA3A, SDK1,
PDIA3, RPS24, NAV3, BRIP1, TNS3, PCNX4, SMURF2, TNNC1, YWHAZ, ATXN1, GNB1, ZNF804A, BPTF, NAALADL2, IGFBP5, CAVIN1, LRRC49, ANTXR2, SEMA5A, INTS6, RTN4, HMGA2, MBD5, INHBA, RPS27A,
S100A6, KCNQ5, ZMYND8, PTCHD4, CDK13, NAV1, SDC4, PKM, ADARB1, RERE, PHF3, FBXO11, ALCAM, AK1, MKLN1, AGAP1, ANKRD11, EGFR, RRBP1, SBF2, WASF2, CACNA2D1, IL1RAPL1, NUMB, IQGAP1,
MB21D2, HLCS, USP34, STK17A, TRIO, ARPC2, MACF1, FNDC3B, RTN3, SOX5, RABGEF1, FMN1, DDX17, PRR16, TNRC18, VCP, RBMS3, WSB1, SRGAP1, LOX, ENO1, TMEM132B, SASH1, CUX1, MAP4
